Set: LJP005 MDAMB231 3H-dasatinib-3.33
Species: Homo sapiens
Database: Enrichr library LINCS L1000 Chem Pert
Set type: genes differentially expressed after treatment with a drug or compound
Resource: https://clue.io/

Up-regulated or higher (38):
- EFNA1 (ephrin A1)
- NFKBIA (NFKB inhibitor alpha)
- SFTPC (surfactant protein C)
- ST6GAL1 (ST6 beta-galactoside alpha-2,6-sialyltransferase 1)
- ACP5 (acid phosphatase 5, tartrate resistant)
- NR3C1 (nuclear receptor subfamily 3 group C member 1)
- AKR1C3 (aldo-keto reductase family 1 member C3)
- CYFIP2 (cytoplasmic FMR1 interacting protein 2)
- ABL1 (ABL proto-oncogene 1, non-receptor tyrosine kinase)
- PBX1 (PBX homeobox 1)
- ASS1 (argininosuccinate synthase 1)
- IGHM (immunoglobulin heavy constant mu)
- TBL1X (transducin beta like 1 X-linked)
- DDIT4 (DNA damage inducible transcript 4)
- SFTPD (surfactant protein D)
- SEL1L3 (SEL1L family member 3)
- DUSP4 (dual specificity phosphatase 4)
- DEFB1 (defensin beta 1)
- SCGB1A1 (secretoglobin family 1A member 1)
- OBSL1 (obscurin like cytoskeletal adaptor 1)
- TXNIP (thioredoxin interacting protein)
- MECOM (MDS1 and EVI1 complex locus)
- GDF15 (growth differentiation factor 15)
- LRIG1 (leucine rich repeats and immunoglobulin like domains 1)
- SLPI (secretory leukocyte peptidase inhibitor)
- CSGALNACT1 (chondroitin sulfate N-acetylgalactosaminyltransferase 1)
- RGS2 (regulator of G protein signaling 2)
- SCNN1A (sodium channel epithelial 1 subunit alpha)
- CD44 (CD44 molecule (IN blood group))
- NFIL3 (nuclear factor, interleukin 3 regulated)
- REEP1 (receptor accessory protein 1)
- SFTPA2 (surfactant protein A2)
- CYP4B1 (cytochrome P450 family 4 subfamily B member 1)
- TNS1 (tensin 1)
- SLC6A14 (solute carrier family 6 member 14)
- COBL (cordon-bleu WH2 repeat protein)
- TSC22D3 (TSC22 domain family member 3)
- CNOT4 (CCR4-NOT transcription complex subunit 4)

Down-regulated or lower (52):
- ABCC3 (ATP binding cassette subfamily C member 3)
- ADRB2 (adrenoceptor beta 2)
- ARG1 (arginase 1)
- BMP4 (bone morphogenetic protein 4)
- CADM1 (cell adhesion molecule 1)
- CCN1 (cellular communication network factor 1)
- CCND1 (cyclin D1)
- CLEC2B (C-type lectin domain family 2 member B)
- COL10A1 (collagen type X alpha 1 chain)
- CXCL10 (C-X-C motif chemokine ligand 10)
- CXCL3 (C-X-C motif chemokine ligand 3)
- CYP26B1 (cytochrome P450 family 26 subfamily B member 1)
- DDX3Y (DEAD-box helicase 3 Y-linked)
- DKK1 (dickkopf Wnt signaling pathway inhibitor 1)
- DKK3 (dickkopf Wnt signaling pathway inhibitor 3)
- DUSP14 (dual specificity phosphatase 14)
- EIF1AY (eukaryotic translation initiation factor 1A Y-linked)
- EMP1 (epithelial membrane protein 1)
- EREG (epiregulin)
- FHL1 (four and a half LIM domains 1)
- FOSL1 (FOS like 1, AP-1 transcription factor subunit)
- FST (follistatin)
- G0S2 (G0/G1 switch 2)
- GADD45B (growth arrest and DNA damage inducible beta)
- HOPX (HOP homeobox)
- HSPA6 (heat shock protein family A (Hsp70) member 6)
- IDS (iduronate 2-sulfatase)
- IGFBP7 (insulin like growth factor binding protein 7)
- IL1RN (interleukin 1 receptor antagonist)
- KDM5D (lysine demethylase 5D)
- MCUR1 (mitochondrial calcium uniporter regulator 1)
- MIR22HG (MIR22 host gene)
- MYBL1 (MYB proto-oncogene like 1)
- MYC (MYC proto-oncogene, bHLH transcription factor)
- PDGFD (platelet derived growth factor D)
- PHLDA1 (pleckstrin homology like domain family A member 1)
- PHLDA2 (pleckstrin homology like domain family A member 2)
- PLA2G2A (phospholipase A2 group IIA)
- PLAU (plasminogen activator, urokinase)
- RELN (reelin)
- RPS4Y1 (ribosomal protein S4 Y-linked 1)
- SCRG1 (stimulator of chondrogenesis 1)
- SERPINB2 (serpin family B member 2)
- SLC16A3 (solute carrier family 16 member 3)
- SNAI2 (snail family transcriptional repressor 2)
- SNAP25 (synaptosome associated protein 25)
- SOX9 (SRY-box transcription factor 9)
- STEAP1 (STEAP family member 1)
- THBS1 (thrombospondin 1)
- TIMP3 (TIMP metallopeptidase inhibitor 3)
- TLR4 (toll like receptor 4)
- VCAM1 (vascular cell adhesion molecule 1)
